Organism: Homo sapiens
Source: Harmonizome dataset LINCS L1000 CMAP Chemical Perturbation Consensus Signatures
Set type: small molecule perturbation
Association: gene-small molecule associations by differential expression of gene following small molecule perturbation
Measurement: gene expression by L1000 assay

Increased expression (225):
YIPF6, HMGB3, ESR1, ZNF816, HTR3A, TNFSF14, KIF5A, PLLP, C3, RAB40B, TST, NIPSNAP3B, TRAPPC6A, BLVRA, C1GALT1C1, TFF3, RBBP7, CFI, EMX2, SPDEF, IGF1, DHRS7, H2BC12, RLN1, MMP26,
MRPS15, MYCN, CEACAM3, PSG1, ZNF701, GK3, CAMLG, PDCD6, EN2, HTR1E, H2AC25, IL9R, AIFM1, HLA-DOB, DUSP14, ADAM28, ZBTB44, ZNF14, AGA, RBMX2, ZNF835, RETREG1, ZNF35, PEX3, TSHB,
GABPB1, SERPINA1, RFK, PKD1L1-AS1, SLC19A3, TMEM40, GPR157, KLHL28, POM121L2, TRH, FRMD4B, CCDC7, SLC25A38, SVEP1, FBXW4P1, PGR, CRB1, SCNN1A, MIPEP, PWP1, LAMP5, ATOX1, SGPP1, BAMBI, NDUFA1,
TBK1, NAE1, IL20RA, ACSF2, PQBP1, TAAR5, TMEM143, PARD6A, P2RX5, RNF185, MCTP2, CLEC4E, CTSH, CETN2, YOD1, GPR153, KIF3A, SLC61A1, CEACAM5, PEX11B, CCR8, HPGDS, PRY, SCCPDH, SUZ12,
CRLF3, CHODL, SLC30A1, TCEAL1, CCL2, ODAD2, TMEM50A, OSR2, SDF2, ZNF536, MTFR1, TIMM17B, TRPC6, ZNHIT3, CDK5RAP1, HOXA11, MPZL1, CSNK2A2, TRAPPC13, OR1E1, ASAH1, ENDOU, MFAP4, UVRAG, SOHLH2,
MC5R, ZNF451, GPER1, ADCYAP1R1, ABL2, RAE1, KIR2DL4, CEACAM1, FMR1, TMEM62, GJA4, ZNF226, RAB33A, CLDN17, SNAP91, SCD5, ZNF528, HTR2B, TEC, ST14, FASTKD2, TAS2R13, PTGDS, TIAM2, ITGA9,
SCGB2A1, ELF3, CRYBB2P1, ASCL1, ALOX12, NUP210, DYNC2LI1, PSD3, CD226, PLAAT4, OR7E24, ACVR2B-AS1, TRIM21, ARL4D, NEB, ANGPTL4, ARPP21, ZNF224, NDUFB7, RWDD1, ARHGDIG, BNC2, KATNA1, HOXC5, SYNDIG1,
DDX52, OLFML1, KLRK1, RAMP1, TGS1, AOC1, APOL2, UQCRQ, LIN7B, LINC01587, PCBD1, NPIPB3, ZMPSTE24, WNT11, EMC7, NME5, SH3GL3, STK17A, ATXN8OS, PYHIN1, TAAR2, YPEL1, NHS, INO80D, MFSD11,
DLGAP2, NUP42, CGA, TAS2R1, NDUFB11, CALHM2, PPP1R16B, GABRE, OSBPL3, SPON2, CCKAR, NAA10, PAFAH1B3, KIR3DL1, PIK3R3, RHEBP1, TRIM33, FMOD, MRPS22, ZNF839, INHBC, SSR4, HPSE2, CA1, PSMA2

Decreased expression (197):
LMO1, INTS3, CAPN1, FOXE3, WDR1, MAP1B, ADGRL4, KPTN, MYH9, ADGRE1, POFUT2, FZD7, MSN, ROR1, MIR600HG, COTL1, DAZAP1, TCP10L3, RBM14, TBC1D1, CNOT9, KRTAP5-9, ALCAM, EN1, TSPYL4,
RAB1B, PLVAP, FUBP3, LIN28A, FST, EDIL3, CBS, DRD3, FOXN3, GPR176, SNHG14, PPP6R3, CKAP4, SRRM1, ENAH, PEA15, MTARC1, MGAM, MAP3K11, ESRRG, SMAD4, DALRD3, KPNA4, C22orf46P, CSDE1,
OBSL1, PPARGC1A, SH2B3, LRAT, POGK, EIF4H, ACTN1, CA5BP1, FSTL1, SMCO4, TTLL12, UNC119B, FKRP, TRA2B, LPO, PODXL, ATP2C1, CASD1, CTSG, ATXN10, FAM110D, RGP1, MAP3K1, SLC29A1, KDELR3,
CA14, PLOD1, SLC25A13, OTUD7B, HOOK2, AQP3, SPHK2, GNB1, CDK2AP1, PPP1R14B, BRD1, VCL, CAVIN1, NKX2-8, MXRA8, TRIM46, SSH1, CHKA, IMMT, NRSN2, PHLPP1, ARHGEF10L, PGC, PDLIM7, LINC01963,
HTN1, PHACTR2, TACC3, APBB1IP, ANKH, SLC6A9, ZNF276, CCL23, TPM2, TGFB1, WRN, KCTD15, RBM47, MAP3K10, GLUD1, ZBTB40, APOBEC3A, PADI4, HNRNPA2B1, UCP3, CDH2, ARHGAP35, HTR7, NFATC1, MUC7,
EPHX2, CRX, POLDIP3, KLF11, P3H2, BICRAL, S100A7, ZFAND5, ABCA1, KCMF1, COL5A3, CNGB1, CREB1, UBP1, BEX3, IRF2BP1, DYSF, DIAPH2, EXT1, CLIP2, KLF9, RANGAP1, GABRB3, GIT2, GRK6,
SLC43A3, APOBEC3B, LLGL1, USP10, SNU13, CPSF7, COL9A2, CERK, TCF7L1, AFF1, SLC3A2, GGCX, FLNA, BANF1, GTF3C4, NDFIP1, ACTR2, GSE1, SF3B2, ZBED4, NFE2L1, NACC2, IGFBP4, VAPA, USP7,
SMR3B, SLC7A5, SLC22A3, TATDN2, GLS, CDA, CACNA2D1, SYNJ2, CD302, ZNF638, BRD3, DXO, ZCCHC2, PLEKHM2, GLRA1, SLC37A4, YLPM1, RFC2, CDC42BPB, POLR3D, RABGAP1L, GTF3C2

Gene set: BRD-K41185648
